Methylprednisolone succinate_MIA PaCa-2
Homo sapiens, Harmonizome dataset Tahoe Therapeutics Tahoe 100M Perturbation Atlas

Methylprednisolone succinate perturbation in MIA PaCa-2 cell line (Tahoe Therapeutics)

Set type: drug perturbation
Association: gene-drug perturbation associations by differential expression of gene following drug perturbation
Measurement: gene expression by RNA-seq

Increased expression (100):
- NFAT5 (nuclear factor of activated T cells 5)
- DST (dystonin)
- PSD3 (pleckstrin and Sec7 domain containing 3)
- DLG1 (discs large MAGUK scaffold protein 1)
- CANX (calnexin)
- RASSF8 (Ras association domain family member 8)
- CD44 (CD44 molecule (IN blood group))
- ERO1A (endoplasmic reticulum oxidoreductase 1 alpha)
- EHBP1 (EH domain binding protein 1)
- GPRC5A (G protein-coupled receptor class C group 5 member A)
- SEMA3A (semaphorin 3A)
- STAT1 (signal transducer and activator of transcription 1)
- TSC22D1 (TSC22 domain family member 1)
- RAI1 (retinoic acid induced 1)
- ERRFI1 (ERBB receptor feedback inhibitor 1)
- SRGAP1 (SLIT-ROBO Rho GTPase activating protein 1)
- HLA-B (major histocompatibility complex, class I, B)
- YEATS2 (YEATS domain containing 2)
- MACF1 (microtubule actin crosslinking factor 1)
- EFNA5 (ephrin A5)
- LOXL2 (lysyl oxidase like 2)
- DPYD (dihydropyrimidine dehydrogenase)
- SLC38A2 (solute carrier family 38 member 2)
- HNRNPA2B1 (heterogeneous nuclear ribonucleoprotein A2/B1)
- SLC4A7 (solute carrier family 4 member 7)
- PGK1 (phosphoglycerate kinase 1)
- RERE (arginine-glutamic acid dipeptide repeats)
- RAD51B (RAD51 paralog B)
- SLK (STE20 like kinase)
- EPHA4 (EPH receptor A4)
- DOCK11 (dedicator of cytokinesis 11)
- WARS1 (tryptophanyl-tRNA synthetase 1)
- GNPDA1 (glucosamine-6-phosphate deaminase 1)
- TMEM123 (transmembrane protein 123)
- ADAM10 (ADAM metallopeptidase domain 10)
- HIVEP3 (HIVEP zinc finger 3)
- IFI6 (interferon alpha inducible protein 6)
- ESYT2 (extended synaptotagmin 2)
- FMNL2 (formin like 2)
- TPM4 (tropomyosin 4)
- DYNC1H1 (dynein cytoplasmic 1 heavy chain 1)
- KPNB1 (karyopherin subunit beta 1)
- UBE2E3 (ubiquitin conjugating enzyme E2 E3)
- EIF2AK2 (eukaryotic translation initiation factor 2 alpha kinase 2)
- LPP (LIM domain containing preferred translocation partner in lipoma)
- ZDHHC14 (zDHHC palmitoyltransferase 14)
- RUNX1 (RUNX family transcription factor 1)
- YWHAE (tyrosine 3-monooxygenase/tryptophan 5-monooxygenase activation protein epsilon)
- BCAR3 (BCAR3 adaptor protein, NSP family member)
- NR2F1 (nuclear receptor subfamily 2 group F member 1)
- ARHGAP5 (Rho GTPase activating protein 5)
- AFF4 (ALF transcription elongation factor 4)
- MINDY2 (MINDY lysine 48 deubiquitinase 2)
- ANXA2 (annexin A2)
- CENPF (centromere protein F)
- IL1RAPL1 (interleukin 1 receptor accessory protein like 1)
- SQSTM1 (sequestosome 1)
- BZW1 (basic leucine zipper and W2 domains 1)
- TANC2 (tetratricopeptide repeat, ankyrin repeat and coiled-coil containing 2)
- PTPN12 (protein tyrosine phosphatase non-receptor type 12)
- GCLM (glutamate-cysteine ligase modifier subunit)
- GBE1 (1,4-alpha-glucan branching enzyme 1)
- RPL37A (ribosomal protein L37a)
- EIF4G1 (eukaryotic translation initiation factor 4 gamma 1)
- YWHAZ (tyrosine 3-monooxygenase/tryptophan 5-monooxygenase activation protein zeta)
- WWTR1 (WW domain containing transcription regulator 1)
- EZR (ezrin)
- ADGRG6 (adhesion G protein-coupled receptor G6)
- PARP14 (poly(ADP-ribose) polymerase family member 14)
- IMMP2L (inner mitochondrial membrane peptidase subunit 2)
- ERC1 (ELKS/RAB6-interacting/CAST family member 1)
- TNS3 (tensin 3)
- RPL12 (ribosomal protein L12)
- RPS27 (ribosomal protein S27)
- TTC3 (tetratricopeptide repeat domain 3)
- LRRFIP1 (LRR binding FLII interacting protein 1)
- STXBP5 (syntaxin binding protein 5)
- SFTPA2 (surfactant protein A2)
- PYGL (glycogen phosphorylase L)
- RPS2 (ribosomal protein S2)
- ANKRD17 (ankyrin repeat domain 17)
- RAD50 (RAD50 double strand break repair protein)
- BPTF (bromodomain PHD finger transcription factor)
- SCD (stearoyl-CoA desaturase)
- RPLP0 (ribosomal protein lateral stalk subunit P0)
- TP63 (tumor protein p63)
- ZC3HAV1 (zinc finger CCCH-type containing, antiviral 1)
- NAMPT (nicotinamide phosphoribosyltransferase)
- GOLGB1 (golgin B1)
- ADAR (adenosine deaminase RNA specific)
- MBNL2 (muscleblind like splicing regulator 2)
- NFKBIA (NFKB inhibitor alpha)
- RPL11 (ribosomal protein L11)
- BIRC2 (baculoviral IAP repeat containing 2)
- SPATS2L (spermatogenesis associated serine rich 2 like)
- APP (amyloid beta precursor protein)
- KTN1 (kinectin 1)
- LRRC49 (leucine rich repeat containing 49)
- DENND1A (DENN domain containing 1A)
- ZNF217 (zinc finger protein 217)

Decreased expression (100):
TMSB10, UBC, MT2A, VIM, MT1X, EEF2, HSPA5, JUN, TM4SF1, GAPDH, RPS27A, NPM1, POTEF, EIF4A1, LOC112694756, S100A6, EMP1, GARS1, ARL6IP1, PDIA4, HSPA9, ZSWIM6, TXNRD1, SFPQ, PCBP2,
RPL23, EGR1, MCL1, S100A10, PDIA6, AHNAK, ENO1, HSP90B1, RBM25, DNTTIP1, YBX3, RHOA, PFN1, SPDYA, RPL18, ACTG1, HSP90AB1, PABPC1, PRRC2C, RPLP2, RPS3, RPS4X, CFLAR, SDC4, NAP1L1,
NUCKS1, RPL5, KPNA4, VMP1, FTL, CCT4, RTN4, ZEB1, HNRNPC, HMGB2, MT1E, PABPN1, RPL32, CAP1, MYL12B, TIMP1, UBE2V2, UAP1, RPL15, HMGB1, RAB7A, RPS6KA3, RPS15, SF3B2, UPP1,
RPL28, GLS2, MCTP1, SEC16A, CERS2, RPL8, DDIT4, CTNNB1, NFE2L2, RPS24, KHSRP, BAZ1A, ATP1B3, BRD2, CALM3, ETS1, TOP2A, PSMD14, EIF1, SLC25A36, HNRNPUL2, SON, ACSL3, SET, RECQL
